Organism: Rattus norvegicus
Source: Enrichr library DrugMatrix
Set type: genes differentially expressed in rat or human cells and tissues after a compound
Resource: https://ntp.niehs.nih.gov/drugmatrix/

Up-regulated or higher (287):
Rpl32, Clic5, Smim3, Uqcrh, Ttc1, Psma4, Slc38a2, Arrdc2, Prodh1, Ppp2ca, Pcsk6, Asxl1, Ndufa10l1, Ldaf1, Pttg1ip, C1qb, Popdc2, Cav1, Rnf7, Mypn, Napg, Trir, Dab2ip, Tceal9, Plekhf1,
Idh3g, Hadh, Hmga2, Ddx54, Stt3b, Adamts9, Eef2, Cox14, Lmcd1, Alas1, LOC120101643, Hrc, Psmd11, Cd36, Slc7a6, Rcan2, Sesn1, Adi1, Thada, Coa5, Slc25a3, Trim63, Ttn, Glod5, Vwf,
Selenop, Resf1, Dnajc15, Slain2, Etfb, Schip1, Tfrc, Atp5mf, Clu, Psma6, Prdx2, F3, Clic4, Araf, Plekha1, Arap1, Ppp1r3c, Poglut3, Lamb2, Hipk1, Cox5a, Npm1, Actn2, Tmem212, Ctla2a,
C10h17orf58, Selenow, Zeb1, Fkbp1a, Pgm5, Ctbp1, Dohh, Canx, Cstb, Gdi2, Rtn1, Rps10, Slc16a1, Tbce, C1qbp, Gsta2, Ddc, Nek7, Grpel1, Bsg, Cpt2, Tspan12, Ifngr1, Hspb8, Fkbp5,
Slc35f5, Zfx, Nipsnap1, Ccdc12, Ndufa5, Enc1, Mxd4, Tgoln2, Slc25a4, Babam2, Sdcbp, Bola3, Lamp1, Gadd45a, Med1, Gstp1, Pdlim1, Cog2, Fem1b, Srsf11, Ppif, Adprhl1, Nisch, Gatad2b, Slc2a4,
Rpl10, Wbp1l, Fbxw11, Sec11a, Ywhah, Fgf9, Ndufs7, Ptcd3, Mybpc3, Snrnp200, Ppp1cc, Tmem65, Mtarc2, Chmp5, Pdp1, Srsf5, Myh9, Fam107a, Sccpdh, Rps19, Acadm, Ckm, Cd63, Prpsap2, Ube2b,
Sult1a1, Tcp1, Mrfap1, Use1, Apoo, Ramp2, Dync1li2, Scn7a, Tmem256, Fundc1, Ivns1abp, Bola1, Casq2, Vps29, Cyp4b1, Atp1b1, Prdx1, Pecr, Rpsa, Tmed2, Ppm1b, Tmem80, Pnrc2, Dsp, Lyve1,
Ndufb8, Spry1, Fam111a, Eif5, Marchf6, Tln1, Plaat3, Ppm1a, Hikeshi, Golga7, Cs, Ppfibp1, Gadd45gip1, Tcp11l2, Mfn2, Lmod2, Mrpl16, Scp2, Zfp36l2, Calm2, Cep19, Rab11a, Fh, Nnt, Akt2,
Ap1s2, Ldhal1, Adora3, Ppp1cb, Gripap1, Mrps18b, Golga4, Cops9, Dhrs7c, Rraga, Tmod1, Rack1, Jam2, Gda, Tigar, Tmpo, Itgb1bp2, Fabp4, Anxa5, Lrpprc, Rapgef5, Banf1, Mdh2, Pdk1, Mrpl43,
Tafazzin, Vps51, Pdk4, Anp32e, Tnni3, Xirp1, Ndrg4, Klf15, Uqcrc2, Cebpd, Tubb4b, Fmc1, Ap2m1, Gclm, Acox1, Ubr5, Sptbn1, Kmt2b, Kat2b, Bri3, Hspe1, Rnf5, Coq7, Rps6, Lamtor2,
Rpl6, Csrp3, Herpud1, Plcg1, Cmc1, Ola1, Fkrp, Pole4, Pccb, Rheb, Prps1, LOC100125365, Tob2, Macrod1, Txn1, Anxa1, Rps15, Hprt1, Foxa3, Mrpl17, Atp5pb, Hmgn3, Dlat, Acaa2, Vdac2,
Slc25a20, Abcb6, Psmb7, Acadvl, Cdip1, Wbp2, Dkk3, Kcnt1, Rnasek, Luc7l2, Decr1, Anxa2

Down-regulated or lower (313):
Rnf114 Ccni Mrpl45 Dynll1 Ndufb10 Slpi Copz1 Mfn1 Bckdk Mrpl41 Echdc2 Cnot2 Pcbp1 Smpd1 Psme1 Tmem38a Cxcl12 Akr1a1 Ivd Kgd4 Pkig Cisd1 Mrps35 Echs1 Tmem147
Tcea3 Aoc3 Mrpl11 Eef1b2 Tacr1 Lgals3bp Hadhb Tmem204 Mrpl28 Ppp2cb Ndufb5 Dnpep Acss2 Kmt5a Ube2j2 Nrep Tmem50b Btg2 Hspb6 Ankmy2 Pabir1 Ldhb Anapc2 S100a1 Cryab
Mrps12 Coq10a Kiaa1191 Trap1 Ldha Igfbp6 Igfbp5 Sh3bgr Cep85 Stx17 Pgk1 Atp5mc2 Ciapin1 Atp5f1a Xpo7 Fos Mob4 Tcf4 Nlgn2 Atp5mc3 Uqcc1 Atp6v1a Micos10 Mfge8 Cox7b
Ahdc1 Lamtor3 Anapc11 Penk Ibsp Depp1 Vdac3 Cul3 Timm10 Ranbp9 Acsl1 Pacsin2 Tsc22d4 Psenen Usp38 Wdr83os Timm21 Tns1 Akap17a Gja1 Sorbs1 Ehd4 Atp6v0b Lynx1 Tmem11
Arhgap18 Gabarap Akr1b1 Smtn Guk1 Ppa1 Rtl8a Rpl21 Ldb3 Cxxc5 Phb2 Sec61a2 Ntmt1 Zfp330 Ndufaf8 Asic3 Cbx6 Emc2 Zfp36l1 Atp5mc1 Phldb1 Etf1 Ddx24 Tnni3k Mpp1
Pgm2 Adamts1 Mrpl4 Rere Sgcb Prph Pfdn1 Trex1 Mgat3 Sf3b2 Mylk3 Tmem50a Churc1 Pofut2 Trim72 Adamtsl4 Mrps31 Anapc5 Spop Rhot1 Plpp3 Esd Sdhb Ca14 Sert1
Nomo1 Cox7a2l Npc2 Ppp1r13b Efnb3 Card19 Myl3 Btbd1 Sod1 Mat2b Snw1 Crat Klf4 Hspb3 Rhoa Hopx Psme4 Cpt1b Mrpl27 Ugp2 Ppp2r1b Laptm4b Gask1b Kank1 Acads
Acadl Cdc42 Cavin1 Lman1 Nme2 Zbtb7a Snx3 Ndufb7 Pkdcc Mcee Bag3 Cdv3l1 Ubl4a Ltap1 Afg3l2 Ltbp4 G0s2 Immt Cavin3 Cnppd1 Mrps7 Dhrs11 Pgam1 Ndufa3 Ikzf5
Fam98a Jup Dcn Tpm2 Gle1 Sorbs2 Cox8b Retsat Cox6a2 Alas2 Lamtor4 Ddi2 Selenof Dennd5a Eif4g2 Ccnd2 LOC690109 Ccng1 Fcf1 Pacc1 Ccdc80 Iqsec2 Fhl2 Btf3 Mef2a
Hsbp1 Ypel3 Tpt1 Usp5 Timm23 Inpp5a Cd48 Rrad LOC100910973 Rpl12 Larp4b Tollip Jun Hspa5 Zfand6 Irf7 Marcks Gipc2 Pfkm Mpc1 Arl6ip5 Sars1 LOC685548 Nap1l4 Ube2z
Mrps24 Ybx1 Tmcc2 Napa Hibadh Sypl1 Palm2akap2 Atp5po Sln Sparc Pcmtd2 Tspan3 Rab11fip5 Eln Vim Wdr1 Oxa1l Rhoc Acta1 Serf2 Lypla2 Ppp1r18 Lsp1 Col6a1 Ptgr1
Trim35 Hspb7 Fam89b Wsb2 Bzw2 Fth1 Ctdsp1 C18h18orf32 Rpl23 Lzts2 Sat2 Doc2g Dlc1 RT1-Da Acta2 Hbs1l Amfr Itm2c Hspa8 Csde1 Rrp7a Gpc1 Tmem82 Vegfa Cd74
Slc48a1 Hhatl Agrn Pmm2 Clpx Qki Inha Cpsf1 Maf1 Pln Mrps23 Myadm Sdhd

Set: Prazosin-2000 mg/kg in CMC-Rat-Heart-5d
